Organism: Homo sapiens
Source: Enrichr library LINCS L1000 Chem Pert
Set type: genes differentially expressed after treatment with a drug or compound
Resource: https://clue.io/

Up-regulated or higher (64):
- DHRS7 (dehydrogenase/reductase 7)
- LXN (latexin)
- GNPTAB (N-acetylglucosamine-1-phosphate transferase subunits alpha and beta)
- CD74 (CD74 molecule)
- ALDH1A3 (aldehyde dehydrogenase 1 family member A3)
- SPRR1A (small proline rich protein 1A)
- AHNAK (AHNAK nucleoprotein)
- KRT5 (keratin 5)
- CLDN4 (claudin 4)
- ATP1A1 (ATPase Na+/K+ transporting subunit alpha 1)
- HSPH1 (heat shock protein family H (Hsp110) member 1)
- CHST15 (carbohydrate sulfotransferase 15)
- EPHA2 (EPH receptor A2)
- CD59 (CD59 molecule (CD59 blood group))
- JAG1 (jagged canonical Notch ligand 1)
- XIST (X inactive specific transcript)
- ABCC4 (ATP binding cassette subfamily C member 4 (PEL blood group))
- CAST (calpastatin)
- WWTR1 (WW domain containing transcription regulator 1)
- ELK3 (ETS transcription factor ELK3)
- SFN (stratifin)
- MT1H (metallothionein 1H)
- KRT6A (keratin 6A)
- FAM3C (FAM3 metabolism regulating signaling molecule C)
- KRT14 (keratin 14)
- EMP3 (epithelial membrane protein 3 (MAM blood group))
- SOX4 (SRY-box transcription factor 4)
- EZR (ezrin)
- SLC35F2 (solute carrier family 35 member F2)
- ATP1B1 (ATPase Na+/K+ transporting subunit beta 1)
- MLF1 (myeloid leukemia factor 1)
- PI3 (peptidase inhibitor 3)
- TACSTD2 (tumor associated calcium signal transducer 2)
- KRT17 (keratin 17)
- SUN1 (Sad1 and UNC84 domain containing 1)
- SLC39A6 (solute carrier family 39 member 6)
- RGCC (regulator of cell cycle)
- FOSL1 (FOS like 1, AP-1 transcription factor subunit)
- LEF1 (lymphoid enhancer binding factor 1)
- DEGS1 (delta 4-desaturase, sphingolipid 1)
- WIF1 (Wnt inhibitory factor 1)
- TUBA1A (tubulin alpha 1a)
- KRT6B (keratin 6B)
- TUBB2A (tubulin beta 2A class IIa)
- INPP1 (inositol polyphosphate-1-phosphatase)
- MMP7 (matrix metallopeptidase 7)
- TM4SF1 (transmembrane 4 L six family member 1)
- ARL6IP5 (ARF like GTPase 6 interacting protein 5)
- CDKN1A (cyclin dependent kinase inhibitor 1A)
- RARRES1 (retinoic acid receptor responder 1)
- ALCAM (activated leukocyte cell adhesion molecule)
- TGFBR2 (transforming growth factor beta receptor 2)
- PRNP (prion protein (Kanno blood group))
- GLIPR1 (GLI pathogenesis related 1)
- STK17A (serine/threonine kinase 17a)
- SPRR1B (small proline rich protein 1B)
- RSRP1 (arginine and serine rich protein 1)
- CST6 (cystatin E/M)
- PLAT (plasminogen activator, tissue type)
- GATA6 (GATA binding protein 6)
- KLK6 (kallikrein related peptidase 6)
- ADM (adrenomedullin)
- ZMYND8 (zinc finger MYND-type containing 8)
- F2RL1 (F2R like trypsin receptor 1)

Down-regulated or lower (97):
ABCB6 ABCC6 ADH5 AGT AKR1C1 AKR1C2 ANK2 ASS1 BACE2 BEX1 BHMT2 BRCA1 C1S C2CD5 C4BPA C5 CBS CCL4 CDC25B CEACAM6 CEBPA CES1 CFB COL11A1 COL1A2
DACT1 DBI DHRS2 DMD EDNRA EIF5 ELN ERBB3 FABP1 FABP7 FEZ1 FGG FXYD3 GALE GATM GLUL HDAC6 HERPUD1 HMGCS1 HNMT HPN IFI44L IGHD IGHM IGKV1-5
IGKV4-1 IGLJ3 IGLV2-23 IMPA2 KCNMA1 KRT19 KYNU LSS MAOB MCM5 MRPS16 MSRB1 MYLK NID1 NIPSNAP1 NREP OLFML3 PAH PAPSS2 PCK2 PFKL PIPOX PRDX2 PRIM1 QPRT
RARRES2 RFC5 RIDA S100P SAMSN1 SCD SCRG1 SERPINA1 SLC24A3 SLC27A2 SMC4 SNRNP25 SORL1 SPINK1 STUB1 TMEM176A TOP2A TPSAB1 TPSB2 TRIB3 TSPAN8 VEGFA

Gene set: LJP006 HEPG2 24H-AT-7519-0.37
